Gene list: BRD-K97339945
Species: Homo sapiens
Database: Harmonizome dataset LINCS L1000 CMAP Chemical Perturbation Consensus Signatures
Set type: small molecule perturbation
Association: gene-small molecule associations by differential expression of gene following small molecule perturbation
Measurement: gene expression by L1000 assay

Increased expression (212):
GGNBP2, MYCBP2, IP6K2, RBBP6, TAX1BP1, TMEM41B, ZNF768, RNF6, KATNA1, PGR, SEC24C, KIF3A, GARS1, CSPP1, PRDM10, THAP9-AS1, GRAMD1C, TBK1, SNRK, RALGAPA1, ZBTB5, SEPHS2, RMC1, ZNF211, DKFZP586I1420,
NEMP1, UBE4A, HECA, RRAGC, SLC24A3, WDR47, CTR9, SLC9A6, SEC24A, MED23, ASAH1, URGCP, FEM1C, PIKFYVE, SYNJ1, BAMBI, CHCHD7, BRAF, OTUD3, ZNF267, GTF2B, RSRP1, RBM15, PHTF2, STX3,
STK17A, CMTM6, CENPU, MTFR1, FLRT1, GOLGA8H, ZNF443, SYF2, USP20, ZNF165, IL1RAP, HSPB8, TMED5, TAOK3, MFAP3L, DMTF1, SPP1, EBLN2, ZKSCAN5, NSF, KLHDC10, HECTD4, DYNC1H1, KDM7A, LPGAT1,
CRLF3, TRIM33, NCOA3, LAMP2, KLHL24, EIF1, UFL1, RBBP8, PLEKHM1, INSR, CEACAM1, PTPN1, THOC2, BRD8, ZFC3H1, ZDHHC11, CHIA, PAPOLA, TTC21B, FOXO3, SETD2, TMEM87A, ETFDH, SLC30A1, CCDC186,
WDR44, SVEP1, CCNG2, ZFYVE16, GPNMB, NR2C1, MUL1, FGD6, C21orf91, COPB1, SRP54, CDC23, CAMLG, VPS4B, ZNF222, LEMD3, COQ10B, CASP3, ZNF304, WIF1, OSBP, KCNE4, PHKA2, ZNF451, TBPL1,
FOXJ3, CDK19, GABARAPL1, SHOC2, MARK3, TPST1, WIPI1, CSRNP2, IFT25, ATXN7, OFD1, RAMP3, BPGM, YTHDF2, ANKHD1, SEC24B, ZNF184, DSC2, NPC1, ADAMTS9, CSNK2A2, ZBTB11, SUZ12, SNX10, RNF103,
GAREM1, TMEM9B, TNKS2, TIAM1, TMF1, RAPGEF2, TBX19, ZNF143, ING1, RETREG3, WASL, SUCO, GM2A, B4GALT4, MON2, RND1, DCP1A, SECISBP2L, IL1R1, PPM1A, MRFAP1L1, CHUK, ZBTB43, TRAFD1, USP16,
KHDC4, MCM9, RALA, RETREG2, KBTBD2, SERPINA5, HMGN3, ZNF200, OVGP1, RCOR1, CHD8, IGF1, ZNF14, ACSL3, MKRN1, RMND5A, BUD31, CCP110, CDK7, RALGAPB, TFIP11, HSF2, DIAPH1, ZNF264, SRSF11,
YTHDF3, DDX43, RNF38, STX18, PMM1, SHANK2, FBXO3, HTATSF1, GOLGB1, SLC61A1, RPS6KA5, USP47

Decreased expression (269):
DLGAP5, TP53, BANF1, LCT, KLHDC3, SDAD1, YWHAE, NREP, SLC29A1, MRPL9, PFN1, PTPRJ, PTMS, MLLT11, ARRB1, CDK4, RARA, EHMT1, CNPY3, FAM86B1, PPP1R14B, TTLL12, HDGF, BPY2, SMYD5,
TUB, MLST8, TRIM16, SLC2A4RG, PRR16, MRGBP, MRPL2, ANP32A, QTGAL, HTR1D, NABP2, SENP3, TGFB1I1, GRWD1, TPM4, WDR12, WDR74, THOC6, GSTM1, MYL9, PDE11A, TOR4A, B3GALT1, FOXRED2, GLIPR1,
EEF2KMT, IGFBP4, TFAP4, HIVEP3, ARF3, KRT35, KRT12, BYSL, RAD51D, FOXE1, VEGFB, PFAS, COA7, SLC14A2, GSTM2, CRYGA, RSPH6A, MPV17, RIPOR1, TMEM185B, NME4, U2AF2, LILRP2, FOXD1, FPGS,
ADD2, MRPS18B, METTL16, DRG2, FZD7, EXOSC2, ROBO3, GNRH2, CAVIN1, MRPS34, GABRB2, GABRR1, GNG4, GIP, PRR4, BTBD2, UTS2, TSR1, TAF1C, RBBP9, VPS53, PRKAR1B, TCP10L3, HSD3B1, CDC42EP1,
KCNC4, ZNF276, SH3TC1, TRIM3, LRIT1, ROR1, HTR7P1, RPS6KA4, BCKDK, ARAP3, EGFL7, CACNA2D1, UTP25, NHERF2, DHODH, EFCC1, SERBP1, MCPH1, TPM2, COA4, PMF1, C5AR2, CACNG2, GRID2, VAC14,
GPR39, SEC14L2, ENSA, PDLIM7, HOXA2, RGS19, ADAM11, CAPN15, TPI1, OR7C1, CRX, COL4A2, CMA1, DDX19A, ENTR1, EPHB2, FXN, IVD, LPO, LIMD2, ALKBH4, MEA1, TNK1, MUSK, BFSP1,
PLEK2, CAMK4, SYDE1, KCNH1, PXDN, CZIB, CRYBA1, PTPA, TIMM50, ALG8, TNFSF12, DAB1, COL8A1, ROGDI, HCRTR1, NEUROD6, AMELY, RRS1, ZKSCAN3, CHRND, PRB4, FLT3LG, FHL3, AKT3, MPDU1,
NECTIN3, LINC01278, BMP10, MTSS2, GAST, DDX31, MYO1C, CYB561, GABRR2, APEX1, DHRS12, GLRA2, EXOSC4, FTSJ1, NEDD4, TLN1, HTR7, SPMAP2, VASP, LINC00939, ARSL, NAGPA, NAGLU, PGAP6, SMR3B,
ATP8B2, CORO2A, GJB4, STRN4, MTMR7, TBXAS1, SMR3A, ANAPC15, CD96, FOXC2, MMACHC, HYI, TNS4, FAM86C1P, TAF6, ARHGDIA, MAPRE3, POU4F3, ODAM, APOBEC3A, USP10, TMEM147-AS1, SV2B, UCK2, S100A7,
RSL1D1, P2RX6, MTA2, SCN2A, TNNI3K, HLCS, BDH1, CAPZB, TGFB1, CACNA1F, LLGL1, MRTO4, ALDH1B1, SARDH, TRPM2, RABEP1, RRP7A, DLK2, IL17RC, PPP1R11, CHKB, APBA1, DDC, HGH1, USP27X,
ZC4H2, ZMYND11, CDC123, TBL3, ELOA2, DDX51, ZNRD2, ASPHD1, TMEM177, MYBBP1A, CDK9, HOXA7, IMPG2, CHRM3, ABCC8, IFT38, BDNF, ZNF544, NCOA2
